Organism: Homo sapiens
Source: Enrichr library LINCS L1000 Chem Pert
Set type: genes differentially expressed after treatment with a drug or compound
Resource: https://clue.io/

Up-regulated or higher (81):
- ALOX5AP (arachidonate 5-lipoxygenase activating protein)
- ANKRD12 (ankyrin repeat domain 12)
- APOE (apolipoprotein E)
- ARL4A (ARF like GTPase 4A)
- ASCL1 (achaete-scute family bHLH transcription factor 1)
- ATAD2 (ATPase family AAA domain containing 2)
- ATP6V0E1 (ATPase H+ transporting V0 subunit e1)
- B9D2 (B9 domain containing 2)
- BABAM2 (BRISC and BRCA1 A complex member 2)
- BBS10 (Bardet-Biedl syndrome 10)
- CA4 (carbonic anhydrase 4)
- CAPN10 (calpain 10)
- CASC3 (CASC3 exon junction complex subunit)
- CCDC177 (coiled-coil domain containing 177)
- CCDC25 (coiled-coil domain containing 25)
- CCNA2 (cyclin A2)
- CD33 (CD33 molecule)
- CD81 (CD81 molecule)
- CHCHD7 (coiled-coil-helix-coiled-coil-helix domain containing 7)
- CLN3 (CLN3 lysosomal/endosomal transmembrane protein, battenin)
- CTTN (cortactin)
- CUL5 (cullin 5)
- DCTN5 (dynactin subunit 5)
- DDB2 (damage specific DNA binding protein 2)
- DYNC1LI2 (dynein cytoplasmic 1 light intermediate chain 2)
- EDA2R (ectodysplasin A2 receptor)
- ELAVL2 (ELAV like RNA binding protein 2)
- ELK1 (ETS transcription factor ELK1)
- ELOB (elongin B)
- ELP4 (elongator acetyltransferase complex subunit 4)
- EMILIN1 (elastin microfibril interfacer 1)
- ENC1 (ectodermal-neural cortex 1)
- EP300 (EP300 lysine acetyltransferase)
- ERBB3 (erb-b2 receptor tyrosine kinase 3)
- ERG28 (ergosterol biosynthesis 28 homolog)
- ESR1 (estrogen receptor 1)
- FAM163A (family with sequence similarity 163 member A)
- FRS2 (fibroblast growth factor receptor substrate 2)
- GALR2 (galanin receptor 2)
- GFAP (glial fibrillary acidic protein)
- GNAI2 (G protein subunit alpha i2)
- GTF2H3 (general transcription factor IIH subunit 3)
- HDAC6 (histone deacetylase 6)
- HLF (HLF transcription factor, PAR bZIP family member)
- HSD17B10 (hydroxysteroid 17-beta dehydrogenase 10)
- HSPH1 (heat shock protein family H (Hsp110) member 1)
- IGHM (immunoglobulin heavy constant mu)
- KIF18B (kinesin family member 18B)
- KLK3 (kallikrein related peptidase 3)
- MAPRE3 (microtubule associated protein RP/EB family member 3)
- MELK (maternal embryonic leucine zipper kinase)
- MMP1 (matrix metallopeptidase 1)
- NPEPL1 (aminopeptidase like 1)
- NR1H2 (nuclear receptor subfamily 1 group H member 2)
- NRF1 (nuclear respiratory factor 1)
- ODR4 (odr-4 GPCR localization factor homolog)
- P4HA2 (prolyl 4-hydroxylase subunit alpha 2)
- PCM1 (pericentriolar material 1)
- PDE4DIP (phosphodiesterase 4D interacting protein)
- PKLR (pyruvate kinase L/R)
- PLXNA1 (plexin A1)
- PRAMEF11 (PRAME family member 11)
- PROS1 (protein S)
- PTK2B (protein tyrosine kinase 2 beta)
- RABL6 (RAB, member RAS oncogene family like 6)
- REEP4 (receptor accessory protein 4)
- RETREG2 (reticulophagy regulator family member 2)
- RFPL2 (ret finger protein like 2)
- RGS5 (regulator of G protein signaling 5)
- RPA1 (replication protein A1)
- RPL18 (ribosomal protein L18)
- RREB1 (ras responsive element binding protein 1)
- RSU1 (Ras suppressor protein 1)
- SIKE1 (suppressor of IKBKE 1)
- SIRT3 (sirtuin 3)
- SLC3A2 (solute carrier family 3 member 2)
- SOX11 (SRY-box transcription factor 11)
- STXBP1 (syntaxin binding protein 1)
- WNT7A (Wnt family member 7A)
- WSB2 (WD repeat and SOCS box containing 2)
- ZC3H7B (zinc finger CCCH-type containing 7B)

Down-regulated or lower (75):
ABHD2, AGO2, AIP, AKR1A1, AKT1, ALDH7A1, AMDHD2, ANAPC5, ANGPT2, ANKHD1, APMAP, ARF1, ARID5B, ATP5F1C, BAGE, BATF, BCL6, BRAP, C14orf93, C2, C6orf62, CAT, CCL18, CDC14B, CENPS,
CERS4, CHD8, CNTRL, COBLL1, CXCR5, DPP6, DSG2, DTX2, DYNLT3, DYRK3, EED, EFHC1, EHD1, ELAVL4, ERP44, ETF1, ETV5, EYA2, GABRE, GABRQ, GAD1, GTF2H2B, GYG2, H2AC6, HFE,
HLA-DMA, HNRNPL, HSPG2, ID4, KCNK5, KIR3DL1, LDB3, LETM1, LHCGR, LINC00472, LINC01565, LOC100507009, LPGAT1, NPAS2, OTUB1, PCLAF, PLEKHH3, RADX, RXYLT1, SMNDC1, STAMBP, SYK, TAF6, TNIP1, XBP1

Set: CPC006 A549 6H-7b-cis-10.0
